Organism: Homo sapiens
Source: Enrichr library LINCS L1000 Chem Pert Consensus Sigs
Set type: genes differentially expressed after treatment with a drug or compound
Resource: https://maayanlab.cloud/sigcom-lincs/#/Download

Up-regulated or higher (248):
MMP9, DOK5, SDHAF3, SMC1A, NUSAP1, PCCB, MMP8, CTNNAL1, MGAM, CYP1B1, HACD1, EIF4G1, COTL1, CSTA, TPD52, CD22, SCNN1A, FBXO11, MYB, HAS2, FXYD2, ITGAM, ABCC5, NR2F1, RBL2,
CDC25B, YME1L1, PAX5, LCN2, PRDX3, C1QTNF3, TNFAIP3, PARD3, RRM2, CNN3, MRPS12, ARMCX2, AP5M1, VCAM1, PGAM1, HLA-DQA1, KLF9, PHTF2, MS4A1, ZWINT, BPI, DCT, GNAS, KRTAP1-1, SH3TC1,
CLDN4, FPR3, CEACAM8, CEMIP, FST, ETNK1, TRIB2, GALNT1, SMAD1, CTNND1, CXCL13, PRG2, PLIN3, PCOLCE2, CDK1, CDH3, DEFA4, SFRP4, PCK1, PTMS, RNF167, NME1, SNRPB, GCLM, VASP,
PNKP, RBM3, LTF, ATP13A3, SMYD2, MCOLN1, DLGAP5, IRX5, MELK, TPM4, S100A9, LIF, PLAC8, BASP1, FKBP1A, TMX1, ADA, KCNN2, CCDC86, BICC1, EGF, ENC1, WASL, EREG, NAMPT,
CDH2, PTGES, NEK7, GOLM1, PSMD10, ADORA2B, LYPLA1, ALOX5AP, TNFAIP8, MAN1C1, ACTN1, CCNA2, FAM3C, EAPP, TXNDC9, TDO2, E2F5, FABP7, JAG1, PCLAF, PPID, TMPO, S100A12, SLC25A46, MCM6,
PDZK1IP1, IDI1, PEG10, UBE2W, APOBEC3A, ZNF580, MBP, MAGEA3, GSPT2, TCL1A, BPIFA1, S100A7, LRRC2, MS4A3, ALDH3A2, CDK14, SMAD7, BCL2A1, TCF3, S100A8, ADAM12, TFRC, ACP5, NREP, MAGEA6,
PHLDA2, SRP54, PGK1, ENO1, TOX3, CCDC88A, HES1, MAD2L1, PLOD2, DUSP2, FOS, TYMS, CYP51A1, KYAT3, ARMCX5, PRAME, CD9, FCN1, SERPINE2, TIMM9, SIKE1, ANP32E, CAMP, SLC5A6, POU2AF1,
CORO1A, BCAM, UGCG, HNMT, PCNA, RASGRP1, MAL, HP, LAPTM4B, PFKL, CCNB1IP1, LOXL2, RTL8C, COMMD8, SMYD3, GMFB, TENM4, CAPG, NR3C1, COMP, TLR4, DEGS1, TCEAL9, SH3BGRL, MMP13,
SPTSSA, FKBP14, CIAO3, PFN2, TIMM17A, STAT3, NETO2, LRBA, MLF1, TSPAN12, MAGEA12, MB, P3H2, ACP6, LCK, KMO, DACT1, IKZF1, CDA, P4HA1, MGAT2, PSRC1, PDLIM7, HPRT1, ATP5PB,
SLC12A1, TMEM45A, SNAI2, CENPU, AKR7A2, SMCO4, SRP72, DSP, CHD7, SELENBP1, COPS4, ASL, SEC23A, PLAT, ID3, AK4, SRGN, LRRC15, POLE2, PKM, CD52, CHI3L2, ATP6V1D

Down-regulated or lower (248):
A2M, ACKR1, ACOT9, ACSL5, ACTA2, ACTB, ACTG2, ADAM28, ADGRG2, ADIRF, ADM, AHR, ALDH1A1, AOX1, APLP2, APOD, APOLD1, AQP1, ARHGAP29, ARIH1, ARNT2, ASS1, ATP1A2, ATP2A2, ATP6AP2,
ATRAID, ATXN7, BHLHE41, BSDC1, C3, CASP2, CAV1, CBX7, CD302, CD40, CD44, CD93, CD99, CDC20, CDH5, CDKN1B, CDKN2A, CEBPB, CFD, CHAC1, CHGB, CLDND1, CLU, CNOT4, COL14A1,
COL15A1, COL1A2, COL6A2, CP, CPE, CRAT, CREB3L2, CRYAB, CRYBG1, CXCL14, CYBA, DAXX, DKK1, DKK3, DNAJA3, DOCK9, DPP4, DST, DUSP7, E2F2, ECM1, EEF1A2, EFNA1, EIF1AY, EIF2S3,
EIF3G, ELF1, ELOVL1, EPS8, ERG, ETS2, FAM107A, FBLN2, FGF13, FGFR2, FRZB, GABRP, GAD1, GATA2, GJA1, GLUL, GNAL, GOLGA8H, GREM1, GRIA2, GSTK1, HBB, HIP1R, HSPB8, ICAM1,
IDO1, IFI27, IFI6, IFITM1, IGF2BP3, IGFBP6, INHBB, IRF7, IRS2, ISCU, ITIH5, ITM2A, KDM5D, KMT2A, KRT5, LAMP5, LARP6, LMO3, LPCAT1, LSM5, LXN, MAOB, MAP7, MAST4, MATN2,
MFAP4, MGP, MMP1, MMP7, MPZL2, MSLN, MSX1, MT1E, MT1F, MT1G, MT1H, MT1HL1, MT1M, MT1X, MT2A, MTUS1, MX1, MXI1, MXRA5, MYH11, MYLK, NAP1L1, NECTIN3, NEFH, NLGN4X,
NNMT, NPIPB3, NPY1R, NSG2, NTRK2, OGA, OLFML2A, OPHN1, OSR2, PABPC4, PALMD, PAN2, PARP6, PBX3, PDGFD, PDK4, PDXDC1, PELI1, PEX11A, PHF1, PHKA2, PLSCR3, PLVAP, PPP3CA, PRKCH,
PSCA, PTGDS, RAI2, RAMP3, RAP1GAP2, RBM34, RBMS1, RBPMS, RCAN2, REEP1, RET, RGCC, RGS5, RIPK2, RNASE1, RNASET2, RNF128, RPS4Y1, RPS6KA2, SAT1, SCD5, SCGB1D2, SCGB2A1, SDC4, SERPINA1,
SERPINB6, SERPING1, SEZ6L2, SFRP1, SLC25A28, SLC30A1, SLK, SNAP25, SNX1, SOX9, SPARC, SPARCL1, SPINK1, STMN2, STN1, STUB1, SV2C, SYT1, TAC1, TBX3, TCIM, TCTN2, TESC, TF, TIMM17B,
TIMP1, TMBIM1, TMBIM6, TMT1A, TNFAIP6, TNFRSF21, TPBG, TRAPPC3, TRIM29, TSC22D2, TSPAN13, TWIST1, TXNIP, VSIG4, VSNL1, VWF, WASHC4, WDTC1, XK, ZBTB20, ZFC3H1, ZNF721, ZW10

Set: Fosfomycin
